Organism: Homo sapiens
Source: Enrichr library LINCS L1000 Chem Pert Consensus Sigs
Set type: genes differentially expressed after treatment with a drug or compound
Resource: https://maayanlab.cloud/sigcom-lincs/#/Download

Up-regulated or higher (247):
MCL1, NAAA, MRPS16, DLG5, SH3TC1, CEBPD, PDK4, KRT14, TRIM29, P2RY14, MYO1B, STMN2, NVL, CYB5A, PPT1, CD93, SNX10, PRDX6, NDUFA9, MT1M, TSC22D3, DLAT, SLA, RAP1GDS1, SCGB2A2,
SMPDL3A, GPC3, ZWILCH, MCM6, QDPR, AREG, DEPP1, NDUFA8, IFRD2, PTGER2, UGP2, HPGD, SUCLA2, GPD1L, SRD5A1, CALML5, ZFP36L2, SFN, CRYBG1, UBE2D3, CFLAR, FXYD1, METRN, SLCO4A1, SQOR,
CNIH4, ZBTB16, ATAD2, RCAN2, CD36, SCNN1A, HILPDA, AQP3, TGFBR2, NUDT9, OXCT1, FAH, CFD, JADE2, EPB41L4B, SERPINE1, S100A14, PBX3, SPTSSA, CA2, CCNA2, DUSP1, CILP, CRYAB, TMSB15A,
MKKS, PRIM1, SHMT1, ADH1B, SLC38A2, SLC39A6, PRELP, IL6R, CES2, NFKBIA, SIK1, DSC3, FYB1, JPT2, NEDD9, GNA15, STK39, GINS1, GGPS1, RGS2, IDH3A, ZFP36, SDC1, MRPL39, GPM6B,
CAMK2N1, C2CD5, FAM107A, EBP, CDK1, SLC1A1, PI3, SAP30, MPZL2, CASP10, SAMHD1, PDLIM1, SPRR1B, IFNGR1, VSNL1, COBLL1, NAMPT, SMCO4, TMEM45A, NNMT, PPP2R1B, SERPINB5, ADIRF, IL1R2, ACSL1,
CLEC3B, COL3A1, CXCL14, LCP2, GAS1, HPRT1, TLR2, FHL1, SNX7, MAOA, CSTA, KLF9, MMP3, ZDHHC6, DPP4, SLC31A2, KRT16, EPHX2, MCM3, CD1D, PER1, FRZB, SNRNP25, POSTN, UBR7,
CASP1, PLAAT3, XPO7, S100A9, UNG, PGAM1, MFAP5, EMP1, SYBU, S100A2, GIMAP6, S100A7, MYBL2, PPA2, RPS4Y1, CPM, IKZF1, PRPF4, PCLAF, RETREG1, AOX1, APOLD1, DHCR24, PON3, NPTX2,
COL4A6, FAR2, UGT2A3, ADH5, PRKCD, DCXR, KRT5, TXNIP, DDIT4, NEBL, HOMER2, RAD51, MTUS1, IMPA2, DMD, CHRDL1, FLRT3, KRT6A, APOD, FABP7, SLC38A1, EIF1AY, LPCAT1, NFIL3, RARRES2,
ABLIM3, ASPN, DSCC1, AOC3, TIMP3, TRIM14, HACD2, FKBP5, TMEM106C, SLPI, ASS1, ADGRG2, POLE2, DERA, GCH1, S100A8, GPX3, STOM, KLF6, DPYD, FGFBP1, RHOB, CAV1, DIXDC1, GINS2,
PLA2G2A, BIRC3, DCN, ENOPH1, NFATC3, DPYSL2, UNC13B, NAT1, MRS2, MMP1, IRAK3, IRS2, SPARCL1, GADD45B, CYP2J2, HEBP2, TLR4, PDZK1, MS4A6A, IL32, SLC16A1, LPL

Down-regulated or lower (244):
HMOX1, ID2, POU2AF1, TSPO, HMG20B, KLHL24, PTCH1, GNG11, GABRE, KLK11, LTBP3, ATP9A, NQO1, ISYNA1, MYLIP, TGM2, TBX3, PFDN4, GEM, RUBCNL, SERPINE2, HHEX, GOLGA8H, PDLIM7, QPCT,
BCL3, LIF, IER3, PDGFC, VTCN1, EPHX1, DVL3, NPTXR, VPS13B, ALAS2, MAGEA6, CYP1B1, NPAS2, ELF3, ARL4C, CSRP1, PNISR, ZNF160, NCALD, TCF7, PNMA1, INSIG1, ACADVL, HBEGF, PIR,
NPIPA1, XYLT1, MICAL2, LMO2, GSTP1, GPRC5B, MAF, ANXA10, DUSP4, TNFRSF12A, ANXA1, MDK, SMARCA1, ENC1, CLDN10, BMP4, WDTC1, HIC2, PPP1R13B, ABHD4, SMAD7, LONP2, ZMAT3, PBXIP1, CXCL1,
LRIG1, SRC, ID4, FKBP14, JCHAIN, BDNF, LY96, GDF15, TSPAN6, MMP9, DPEP1, LRP12, SOX4, PROM1, MPPED2, ZCCHC14, BAZ2B, MAGEA3, FZD2, GPNMB, PRAME, EPHB3, PLK2, SPP1, SEL1L3,
TIMP1, FHL2, STC2, ARMCX2, HMGCS1, SLC7A5, SMURF2, HSPA2, MATN2, RAI2, CDK5RAP3, COLEC12, DNMBP, RBM38, GALC, APOBEC3G, CORO1B, NTS, ATP8B1, STX1A, ARHGEF2, HSPA1A, TGIF1, TMEM158, MAGEA12,
RUNX3, BHLHE40, C2CD2, CACNA1A, SOX9, FAM117A, UPK1B, ADAM28, LBH, KRT18, KIF5B, LHFPL6, CEP170, VEGFA, MID1, RNF43, TGFBI, CTSB, ABCC5, SEMA3C, CHD3, GAD1, MACF1, LEF1, COMT,
RAP2A, SQSTM1, BAMBI, MARCKSL1, SMAD6, IGFBP5, TMEM131, TFF3, ID1, HES1, HTATIP2, LXN, CREB3L1, ENTPD3, SYT17, POLG2, PHLDA1, MOK, AGRN, PRR7, JMJD1C, GALNT7, RALGDS, DST, SPATA20,
CXCL8, ASCL1, AMOTL2, ATP2B1, TRPS1, NR2F1, KRT23, ASXL2, EYA2, SRRM2, EFHD2, ADGRG1, QSOX1, OLFM4, PFKM, TRIO, SATB2, UCHL1, PRP4K, PDZRN3, PGLS, GOLGA8A, BBOF1, LYPD1, REPIN1,
NAV3, RSRP1, CD81, MAGEF1, SLC7A11, ZNF267, PILRB, CCL2, HMGCS2, TTC3, GRIA2, TESC, WNT5A, GCLM, SLC30A1, MARCKS, CYBA, TRIB2, AMIGO2, RAP1GAP, ALDH1A3, COTL1, LMO4, CYP1A1, KDM3A,
NT5E, TOX3, TNFAIP2, PLPP2, POLD4, FSCN1, DRC9, FTL, TM9SF3, SMOX, BAG2, RAB13, DRAP1, ADAM19, GPR137B, CCN1, SNAPC1, MS4A1, FOSL1

Gene list: Amcinonide
